Organism: Homo sapiens
Source: Harmonizome dataset LINCS L1000 CMAP Signatures of Differentially Expressed Genes for Small Molecules
Set type: small molecule perturbation
Association: gene-small molecule associations by differential expression of gene following small molecule perturbation
Measurement: gene expression by L1000 assay

Increased expression (58):
ADGRE5, SQSTM1, DDX3Y, AKR1B10, PCSK1, 1060P11.3, FOSL1, RAB31, MAFF, F3, HDAC9, MMP9, RGS10, CXCL1, GRIA2, NQO1, PHLDA1, NRIP3, RIN3, HMGA2, DUSP4, MAP2K3, IKBKE, HMOX1, KYNU,
FCGBP, EMP1, TXN, SERPINB2, HMGA1, MOK, SPRY2, LCN2, CXCL8, TXNRD1, ALDH3A1, AKR1C2, DUSP6, ALDH1A1, LXN, AKR1C1, CLEC2B, DUSP5, GLRX, SLC7A11, AMPD3, GCLM, TM4SF1, PLPP2, B4GALT5,
PTPRO, PLAU, CCND1, RARRES1, TMEM158, RPS4Y1, CDCP1, NIBAN1

Decreased expression (70):
- ACAT2 (acetyl-CoA acetyltransferase 2)
- ACKR3 (atypical chemokine receptor 3)
- ADA (adenosine deaminase)
- ADAM10 (ADAM metallopeptidase domain 10)
- ADAM12 (ADAM metallopeptidase domain 12)
- ALDH1A2 (aldehyde dehydrogenase 1 family member A2)
- ASCL1 (achaete-scute family bHLH transcription factor 1)
- ASPN (asporin)
- ATP1B1 (ATPase Na+/K+ transporting subunit beta 1)
- BAMBI (BMP and activin membrane bound inhibitor)
- BTG2 (BTG anti-proliferation factor 2)
- CA2 (carbonic anhydrase 2)
- CLIC3 (CLIC family member 3)
- COL5A1 (collagen type V alpha 1 chain)
- CYP51A1 (cytochrome P450 family 51 subfamily A member 1)
- DAPK1 (death associated protein kinase 1)
- DDAH2 (DDAH family member 2, ADMA-independent)
- DEPP1 (DEPP autophagy regulator 1)
- DHCR24 (24-dehydrocholesterol reductase)
- DHCR7 (7-dehydrocholesterol reductase)
- EBP (EBP cholestenol delta-isomerase)
- EPHA3 (EPH receptor A3)
- FADS1 (fatty acid desaturase 1)
- FADS2 (fatty acid desaturase 2)
- FBN1 (fibrillin 1)
- FDFT1 (farnesyl-diphosphate farnesyltransferase 1)
- FHL1 (four and a half LIM domains 1)
- GADD45B (growth arrest and DNA damage inducible beta)
- GAS1 (growth arrest specific 1)
- HMGCR (3-hydroxy-3-methylglutaryl-CoA reductase)
- HMGCS1 (3-hydroxy-3-methylglutaryl-CoA synthase 1)
- HOXA5 (homeobox A5)
- IGF1 (insulin like growth factor 1)
- IGFBP3 (insulin like growth factor binding protein 3)
- IGFBP5 (insulin like growth factor binding protein 5)
- INSIG1 (insulin induced gene 1)
- KDELR3 (KDEL endoplasmic reticulum protein retention receptor 3)
- LBH (LBH regulator of Wnt signaling pathway)
- LDLR (low density lipoprotein receptor)
- LUM (lumican)
- MN1 (MN1 proto-oncogene, transcriptional regulator)
- MSMO1 (methylsterol monooxygenase 1)
- NEDD9 (neural precursor cell expressed, developmentally down-regulated 9)
- NNMT (nicotinamide N-methyltransferase)
- NREP (neuronal regeneration related protein)
- OLFML2B (olfactomedin like 2B)
- PLAGL1 (PLAG1 like zinc finger 1)
- PLPP1 (phospholipid phosphatase 1)
- QKI (QKI, KH domain containing RNA binding)
- RARRES2 (retinoic acid receptor responder 2)
- RCAN1 (regulator of calcineurin 1)
- SCD (stearoyl-CoA desaturase)
- SEMA3C (semaphorin 3C)
- SLC1A1 (solute carrier family 1 member 1)
- SLC26A2 (solute carrier family 26 member 2)
- SLC5A3 (solute carrier family 5 member 3)
- SOX4 (SRY-box transcription factor 4)
- SPAG4 (sperm associated antigen 4)
- SPARC (secreted protein acidic and cysteine rich)
- SQLE (squalene epoxidase)
- SULF1 (sulfatase 1)
- TLE4 (TLE family member 4, transcriptional corepressor)
- TM7SF2 (transmembrane 7 superfamily member 2)
- TMEM47 (transmembrane protein 47)
- TMPRSS2 (transmembrane serine protease 2)
- TMSB15A (thymosin beta 15A)
- TOX3 (TOX high mobility group box family member 3)
- TPM1 (tropomyosin 1)
- TTC3 (tetratricopeptide repeat domain 3)
- VCAN (versican)

Gene set: BRD-A17819071_DEACETOXY-7-OXISOGEDUNIN_HA1E_24.0_h_10.0_um
